# PRKCH knockdown 96h HA1E

Organism: Homo sapiens
Source: Enrichr library L1000 Kinase and GPCR Perturbations
Set type: genes differentially expressed after knockdown, knockout, mutation or overexpression of the named gene
Resource: https://clue.io/

Up-regulated or higher (299):
ACOT11, LYRM9, SLC2A4, MFAP3L, TMSB10, KRT19P2, NEUROG3, ZBTB6, SERPINA3, EDN3, RGR, QRICH1, TSPY1, DOCK5, MIA2, LINC00588, CACNA1E, ZNF471, VAMP4, HCRT, POU2F3, SMR3A, SEC14L4, ARHGEF4, DAGLA,
TCL6, IRGQ, DHX34, RAB14, CERNA1, TAS2R7, TUBB1, PHF24, GPC1, ZNF764, MTRF1L, NRBP1, ZNF335, STAM2, CFAP410, XYLB, PITPNM3, ZNF384, WNT11, DTNA, NSUN7, CEP104, PPP4R4, OR3A1, SH2D4A,
EDN2, TRPC7, SETD4, ENTPD6, FASLG, VCPIP1, CDH20, ZNF343, FAM90A1, C3orf36, ADAMTS13, LPAL2, IGSF9B, BTRC, TPT1P8, TRPC4, NTN3, DIO2, S1PR2, XCR1, HLCS, EML2, NPPA, NEURL1, RNF146,
PSORS1C1, PSMC4, TRBC2, SIRT3, RBBP9, GRM5, IL22RA1, LOC646934, CHPF2, EDA, MAPK4, PRDM13, UNC93A, KLK15, SLC6A11, CELA2B, MPIG6B, CCDC57, HOXA6, CCN1, NFRKB, IRAK4, NYX, C2CD2, NPVF,
ETV3, EPM2A, IL19, FBXO22, GNAI1, RARS2, SLC22A13, CAB39L, EEF1E1, MAMLD1, DGCR5, CDYL, OPN1SW, B4GALT4, SGSM3, NSMAF, PPY2P, KCNJ4, KNL1, RAB1A, PDX1, RRP8, LOC100134713, MRPS18C, DRD3,
THRB, TAGLN, PHLPP1, SLC52A1, WSCD1, CDK13, GYPE, SNTB2, TTPA, TP53AIP1, PI4KB, ZSCAN2, EPHA5, HNF4A, IKBKB, RAPGEF2, GDAP2, PACS1, MON2, GABARAPL1, ADCY8, TTC22, SZT2, DR1, CLCC1,
GRTP1, RAPSN, CHRNA10, FOXD2, ZBTB7C, HOXD9, TRIM27, SETDB1, TEDAR, ITSN1, KCNA10, FGF22, MAST2, SLC6A9, ZBTB44, AGGF1, OR3A2, SLC9A1, RAP2B, MASP1, BLZF1, TBC1D29P, C14ORF56, SAP30L, ZNF446,
STK38, FAS, ARHGEF12, DCAF4, MTF1, NRDE2, HES2, EDEM2, NOS1, FAM215A, DGCR6L, ACVR1B, CSNK1E, RANBP3, HNRNPH1, CADM4, P2RX3, TRIM10, FCGR1A, KRT6B, CASP2, HSD3B1, MED8, SIGLEC8, FCAR,
DCAKD, UBC, CT62, ZNF550, CACNA1B, SH2D3A, APOE, H2AX, TACR1, IGH, ANKS1B, OR1F2P, ADCY6, SEC24D, FOXJ2, CBLL1, FOXD3, TNS4, MDM2, BMP3, POLR2A, SSH3, GRM8, VPS16, ZFYVE9,
KRTAP2-4, KLF17P1, SMAD5-AS1, REPS1, ZNF235, GLP2R, LOC100130741, KLHL29, ATP8B3, MTM1, KCND3, SMIM14, CTAGE11P, CMKLR2, PPP1R3D, SMIM2, CRYBA4, NUP50, MSX2, GABARAPL3, IL1RN, CILK1, KIR2DS3, HEXA-AS1, GTF2B,
RIMS1, LCAT, ZNF614, NEU2, MED25, DOP1A, PDE12, CASS4, SYNJ1, POM121, STX2, ULBP1, NFS1, ST6GALNAC2, SPATA31C2, ZNF207, OLIG2, SAA3P, TTPAL, MYF5, RASGRP2, FHIP2B, LOC100131510, KCNC2, TRIM29,
TEX261, ARSD, ACSL6, CRYBA1, ZNF224, IPPK, ZNF780B, PITPNA, PAX1, MLL4, BMP8B, ASMTL-AS1, GLI2, PCDHB8, ZFR2, ACOX1, HS3ST3B1, PDE4DIP, SIRT4, RND3, LPCAT3, SLC4A5, OR7A10, ADORA1

Down-regulated or lower (300):
ADAM18 ADAM20 ADAM29 ADAM5 ADAMTS20 ADAMTS7 ADCY1 AFF4 AGTR2 AKAP6 AKAP8L AKIRIN2-AS1 ALDOAP2 ALG12 ALOX12P2 AMELY AMHR2 ANAPC1 ANKRD40 AP4S1 AQP7 ART1 ASIC4 ATXN8OS AUNIP
AVPR2 B3GALT1 B4GALNT1 BCCIP BFSP2 BIRC5 BLVRA BRCA2 BUB1 C14orf93 C1orf50 CACNA1F CACNA1H CAMK4 CBL CBLB CCDC177 CCIN CDC20 CDC23 CDC25C CDK3 CELSR3 CEND1 CFAP70
CFAP74 CLDN9 CNTLN CNTNAP3B COL13A1 CRTC1 CST8 CYCS CYLC1 CZIB DCAF15 DCHS2 DDX50 DELE1 DIAPH2-AS1 DMC1 DNA2 DNAH2 DNAJB12 DNAJC9 DPF3 DPH5 DRC4 DRD4 DRP2
DUS2 DZIP3 EBF2 EFCAB6 ELP4 ENOPH1 EPS15L1 ERCC6L ERICH1 EXD2 EYA3 F2RL3 FAABTP FAM149B1 FAM66D FBXW10B FGF23 FGF6 FLJ11710 FLJ22184 FRMD8 G6PC2 GCGR GCNT2 GFRA3
GFRA4 GINS4 GJB4 GML GNG13 GPN3 GPR32 GPR52 GPR85 GRIN2C GSTT4 H4C6 HCN4 HDAC6 HECW1 HIVEP3 HLA-DOA HNRNPA3P1 HNRNPC HRH3 HSPA4 HTR1D HTR6 IARS2 ICE2
IFNA21 IFNA4 IFT122 IKZF2 IL17A INO80D INVS KCNC3 KIAA0509 KIAA1654 KIF18A KIF20B KIF25 KIFBP KIR3DX1 KLF12 KSR1 LATS1 LCT LENEP LGALS13 LIMD1 LINC01565 LINC01963 LMAN2
LMTK1 LOC100131298 LOC100505960 LOC100507009 LOC441601 LRRC37BP1 MAP3K19 MAP7D3 MAS1 MKRN3 MPP2 MRPS10 MRPS34 MTMR8 MTNR1A MTOR MUC8 MUTYH MYO7B NACA2 NDUFAF5 NSD1 NUBP2 OAZ3 OBSCN
OGG1 ONECUT1 OR10C1 OR10J1 OR11A1 OR1F1 OR2F2 OR2J3 OR2S2 OR52A1 OR5I1 OR7C1 P2RY4 PADI4 PAOX PCBP3 PCDHA2 PCDHA5 PDE11A PDPR PEX14 PGLYRP4 PGRMC1 PHF3 PIWIL2
PKD2L1 PLK4 POM121L9P PPP2R2D PPP3CB PRAMEF12 PRDM5 PRDM8 PRIM1 PRIM2 PRKCA PRO2012 PRODH2 PRORP PRY PTGS2 PTPN12 PTTG3P RAD51 RAD51B RASA3 RASGRF1 RBL1 RBMS2 RBMS3
RECQL4 RECQL5 RGS11 RITA1 RNGTT RPGRIP1 RPL18 RPL27 RPL9 RPS12 RPS13 RPS14 RPS29 RPS3A RPSA RUNX2 RXYLT1 SART3 SETD2 SH3GL3 SIRT6 SLC14A2 SLC22A14 SLC5A7 SLC66A1
SLC9A5 SMCP SMIM7 SNX29 SOCS3 SPAM1 ST8SIA3 STUB1 SUMO4 SYNGR4 SYT2 TADA3 TCP11 TEDC2 TEX13B TFDP3 TIMELESS TIMM8A TIMM9 TMEM151B TMEM208 TNKS TPI1 TPSG1 TRD
TRDMT1 TSSK2 TUB TUBGCP2 UBE3A UBE3B UCP1 USP14 USP32 VAC14 VIM VIPR2 VN1R1 WDHD1 XPNPEP3 YJU2 ZBTB24 ZCWPW1 ZIC4 ZNF16 ZNF197 ZNF286A ZNF287 ZNF609 ZNF695
